Raltitrexed_NCI-H2030
Homo sapiens, Harmonizome dataset Tahoe Therapeutics Tahoe 100M Perturbation Atlas

Raltitrexed perturbation in NCI-H2030 cell line (Tahoe Therapeutics)

Set type: drug perturbation
Association: gene-drug perturbation associations by differential expression of gene following drug perturbation
Measurement: gene expression by RNA-seq

Increased expression (100):
- MT2A (metallothionein 2A)
- EIF1 (eukaryotic translation initiation factor 1)
- HSPA8 (heat shock protein family A (Hsp70) member 8)
- HLA-B (major histocompatibility complex, class I, B)
- ACTG1 (actin gamma 1)
- IGFBP3 (insulin like growth factor binding protein 3)
- GAPDH (glyceraldehyde-3-phosphate dehydrogenase)
- UBC (ubiquitin C)
- P4HB (prolyl 4-hydroxylase subunit beta)
- ERO1A (endoplasmic reticulum oxidoreductase 1 alpha)
- ARIH1 (ariadne RBR E3 ubiquitin protein ligase 1)
- AKAP12 (A-kinase anchoring protein 12)
- HNRNPA1 (heterogeneous nuclear ribonucleoprotein A1)
- FTL (ferritin light chain)
- HLA-A (major histocompatibility complex, class I, A)
- GBE1 (1,4-alpha-glucan branching enzyme 1)
- BRD2 (bromodomain containing 2)
- WAC (WW domain containing adaptor with coiled-coil)
- B2M (beta-2-microglobulin)
- SMOC1 (SPARC related modular calcium binding 1)
- TM4SF1 (transmembrane 4 L six family member 1)
- RICTOR (RPTOR independent companion of MTOR complex 2)
- PPP1R15A (protein phosphatase 1 regulatory subunit 15A)
- FOS (Fos proto-oncogene, AP-1 transcription factor subunit)
- HIVEP2 (HIVEP zinc finger 2)
- MCL1 (MCL1 apoptosis regulator, BCL2 family member)
- STC1 (stanniocalcin 1)
- SRRM2 (serine/arginine repetitive matrix 2)
- PDIA6 (protein disulfide isomerase family A member 6)
- SOD2 (superoxide dismutase 2)
- HSP90AB1 (heat shock protein 90 alpha family class B member 1)
- CCL5 (C-C motif chemokine ligand 5)
- ZFAND3 (zinc finger AN1-type containing 3)
- MT1X (metallothionein 1X)
- COPA (coat protein complex I subunit alpha)
- PUM1 (pumilio RNA binding family member 1)
- TPM3 (tropomyosin 3)
- RAB1A (RAB1A, member RAS oncogene family)
- EEF1A1 (eukaryotic translation elongation factor 1 alpha 1)
- FOSB (FosB proto-oncogene, AP-1 transcription factor subunit)
- RPS8 (ribosomal protein S8)
- HLA-E (major histocompatibility complex, class I, E)
- RPL37A (ribosomal protein L37a)
- SAMD4A (sterile alpha motif domain containing 4A)
- RPS27A (ribosomal protein S27a)
- HSP90B1 (heat shock protein 90 beta family member 1)
- NEK7 (NIMA related kinase 7)
- ADM (adrenomedullin)
- AKAP13 (A-kinase anchoring protein 13)
- ABL2 (ABL proto-oncogene 2, non-receptor tyrosine kinase)
- RPS12 (ribosomal protein S12)
- MACF1 (microtubule actin crosslinking factor 1)
- HLA-C (major histocompatibility complex, class I, C)
- FMNL2 (formin like 2)
- PHLDB2 (pleckstrin homology like domain family B member 2)
- CALR (calreticulin)
- EEF2 (eukaryotic translation elongation factor 2)
- UBR5 (ubiquitin protein ligase E3 component n-recognin 5)
- FTH1 (ferritin heavy chain 1)
- GPRC5A (G protein-coupled receptor class C group 5 member A)
- PPP3CA (protein phosphatase 3 catalytic subunit alpha)
- PRRC2C (proline rich coiled-coil 2C)
- FLNB (filamin B)
- RPS17 (ribosomal protein S17)
- MLF1 (myeloid leukemia factor 1)
- NDRG1 (N-myc downstream regulated 1)
- EIF4A1 (eukaryotic translation initiation factor 4A1)
- RPL13A (ribosomal protein L13a)
- JUN (Jun proto-oncogene, AP-1 transcription factor subunit)
- RPL31 (ribosomal protein L31)
- RNF145 (ring finger protein 145)
- RPL23 (ribosomal protein L23)
- SUPT5H (SPT5 homolog, DSIF elongation factor subunit)
- RPS13 (ribosomal protein S13)
- GFPT1 (glutamine--fructose-6-phosphate transaminase 1)
- GLG1 (golgi glycoprotein 1)
- RPL37 (ribosomal protein L37)
- PFKFB3 (6-phosphofructo-2-kinase/fructose-2,6-biphosphatase 3)
- SLC2A3 (solute carrier family 2 member 3)
- PCBP2 (poly(rC) binding protein 2)
- EIF4A2 (eukaryotic translation initiation factor 4A2)
- KRT18 (keratin 18)
- PPP2R2A (protein phosphatase 2 regulatory subunit Balpha)
- EZR (ezrin)
- IL6 (interleukin 6)
- DNAJC5 (DnaJ heat shock protein family (Hsp40) member C5)
- ANKRD11 (ankyrin repeat domain 11)
- EFNA1 (ephrin A1)
- SIK3 (SIK family kinase 3)
- RPL15 (ribosomal protein L15)
- RPLP1 (ribosomal protein lateral stalk subunit P1)
- LOC112694756 (uncharaterized LOC112694756)
- MLLT10 (MLLT10 histone lysine methyltransferase DOT1L cofactor)
- MATR3 (matrin 3)
- YTHDC1 (YTH N6-methyladenosine RNA binding protein C1)
- ANXA1 (annexin A1)
- PTPRJ (protein tyrosine phosphatase receptor type J)
- USP36 (ubiquitin specific peptidase 36)
- HSPA9 (heat shock protein family A (Hsp70) member 9)
- MGAT5 (alpha-1,6-mannosylglycoprotein 6-beta-N-acetylglucosaminyltransferase)

Decreased expression (100):
- HSP90AA1 (heat shock protein 90 alpha family class A member 1)
- PDE4D (phosphodiesterase 4D)
- BICC1 (BicC family RNA binding protein 1)
- TXNRD1 (thioredoxin reductase 1)
- TFPI2 (tissue factor pathway inhibitor 2)
- GRAMD1B (GRAM domain containing 1B)
- VIM (vimentin)
- ROBO2 (roundabout guidance receptor 2)
- CYP1B1 (cytochrome P450 family 1 subfamily B member 1)
- ITGB1 (integrin subunit beta 1)
- NQO1 (NAD(P)H quinone dehydrogenase 1)
- SEMA3C (semaphorin 3C)
- DST (dystonin)
- EFNA5 (ephrin A5)
- HDAC9 (histone deacetylase 9)
- SRGAP1 (SLIT-ROBO Rho GTPase activating protein 1)
- HNRNPA2B1 (heterogeneous nuclear ribonucleoprotein A2/B1)
- CMIP (c-Maf inducing protein)
- USP34 (ubiquitin specific peptidase 34)
- SEMA3A (semaphorin 3A)
- SLC38A2 (solute carrier family 38 member 2)
- PDLIM5 (PDZ and LIM domain 5)
- ERBIN (erbb2 interacting protein)
- DOCK4 (dedicator of cytokinesis 4)
- PABPC1 (poly(A) binding protein cytoplasmic 1)
- THSD4 (thrombospondin type 1 domain containing 4)
- ADGRG6 (adhesion G protein-coupled receptor G6)
- CAVIN1 (caveolae associated protein 1)
- DYNC1H1 (dynein cytoplasmic 1 heavy chain 1)
- IGF2 (insulin like growth factor 2)
- AK1 (adenylate kinase 1)
- ASPH (aspartate beta-hydroxylase)
- MYOF (myoferlin)
- BIRC3 (baculoviral IAP repeat containing 3)
- CXCL8 (C-X-C motif chemokine ligand 8)
- PRKDC (protein kinase, DNA-activated, catalytic subunit)
- ANKRD28 (ankyrin repeat domain 28)
- TFPI (tissue factor pathway inhibitor)
- ECT2 (epithelial cell transforming 2)
- OSMR (oncostatin M receptor)
- LDHA (lactate dehydrogenase A)
- WWOX (WW domain containing oxidoreductase)
- ANXA2 (annexin A2)
- GLIS3 (GLIS family zinc finger 3)
- TOP2A (DNA topoisomerase II alpha)
- NHSL1 (NHS like 1)
- MKLN1 (muskelin 1)
- SVIL (supervillin)
- TMEM131 (transmembrane protein 131)
- ZNF804A (zinc finger protein 804A)
- DDX5 (DEAD-box helicase 5)
- BABAM2 (BRISC and BRCA1 A complex member 2)
- MTHFD2L (methylenetetrahydrofolate dehydrogenase (NADP+ dependent) 2 like)
- KCNQ5 (potassium voltage-gated channel subfamily Q member 5)
- VCL (vinculin)
- DGKD (diacylglycerol kinase delta)
- MBNL1 (muscleblind like splicing regulator 1)
- LANCL1 (LanC like glutathione S-transferase 1)
- RTN4 (reticulon 4)
- TMEM123 (transmembrane protein 123)
- NTN4 (netrin 4)
- NAV3 (neuron navigator 3)
- BICD1 (BICD cargo adaptor 1)
- MAP3K20 (mitogen-activated protein kinase kinase kinase 20)
- RERE (arginine-glutamic acid dipeptide repeats)
- PM20D1 (peptidase M20 domain containing 1)
- SPTBN1 (spectrin beta, non-erythrocytic 1)
- TTC28 (tetratricopeptide repeat domain 28)
- ITFG1 (integrin alpha FG-GAP repeat containing 1)
- NCEH1 (neutral cholesterol ester hydrolase 1)
- NUCKS1 (nuclear casein kinase and cyclin dependent kinase substrate 1)
- BMP5 (bone morphogenetic protein 5)
- HSPD1 (heat shock protein family D (Hsp60) member 1)
- PKM (pyruvate kinase M1/2)
- GNAS (GNAS complex locus)
- CSGALNACT1 (chondroitin sulfate N-acetylgalactosaminyltransferase 1)
- LAMB1 (laminin subunit beta 1)
- MTHFD1L (methylenetetrahydrofolate dehydrogenase (NADP+ dependent) 1 like)
- CENPF (centromere protein F)
- TPM4 (tropomyosin 4)
- ASCC3 (activating signal cointegrator 1 complex subunit 3)
- IGF1R (insulin like growth factor 1 receptor)
- RFWD3 (ring finger and WD repeat domain 3)
- MKI67 (marker of proliferation Ki-67)
- NEGR1 (neuronal growth regulator 1)
- SMAD2 (SMAD family member 2)
- EIF4G3 (eukaryotic translation initiation factor 4 gamma 3)
- UTRN (utrophin)
- PARK7 (Parkinsonism associated deglycase)
- MAML3 (mastermind like transcriptional coactivator 3)
- NEMF (nuclear export mediator factor)
- ACACA (acetyl-CoA carboxylase alpha)
- YWHAB (tyrosine 3-monooxygenase/tryptophan 5-monooxygenase activation protein beta)
- OLA1 (Obg like ATPase 1)
- KTN1 (kinectin 1)
- RPS21 (ribosomal protein S21)
- KPNB1 (karyopherin subunit beta 1)
- XRCC5 (X-ray repair cross complementing 5)
- SMC4 (structural maintenance of chromosomes 4)
- NCOA7 (nuclear receptor coactivator 7)
